# MARCKS

Organism: Homo sapiens
Source: Harmonizome dataset CM4AI KOLF21J CRISPRi Gene Perturbation Atlas
Set type: gene perturbation
Association: gene-gene perturbation associations by differential expression of gene A following perturbation of gene B
Measurement: gene expression by RNA-seq

myristoylated alanine-rich protein kinase C substrate. The protein encoded by this gene is a substrate for protein kinase C. It is localized to the plasma membrane and is an actin filament crosslinking protein. Phosphorylation by protein kinase C or binding to calcium-calmodulin inhibits its association with actin and with the plasma membrane, leading to its presence in the cytoplasm. The protein is thought to be involved in cell motility, phagocytosis, membrane trafficking and mitogenesis. [provided by RefSeq, Jul 2008] (NCBI Entrez Gene Database, 4082)

Increased expression (286):
KLHL35, HES5, CASP4, CCNB3, PROB1, KCNJ8, ADAM33, C6orf58, DMRTC1B, ADAD2, GIMAP4, ALPK2, SP7, TM4SF1, RAX, C1orf116, PIGZ, HLX, HMGCLL1, NELL2, FGF23, SLC5A9, NPAP1, VWA5B2, GPR55,
SERPINA11, CYP2A13, BTC, SERF1A, CXCL1, SPACA7, SPACA5, PRR22, NMUR1, CHRNA10, CFAP54, SPAG8, OR6J1, ERAP2, RNASEL, IL23R, DHRS9, RPEL1, PTGS1, ATOH1, PTGER2, RPL3L, UBA7, KIAA2012, KCNE4,
PSCA, TTLL9, TMEM82, RFX6, MUC20, UGT1A8, FAM216B, WFDC11, CATSPERT, ERVW-1, PTH1R, ZNF726, ST6GALNAC1, ST6GALNAC2, GPX6, SPEM1, PDC, SMLR1, RSPH4A, CYP2C8, CYP2C9, IRAG2, PLAAT2, CFAP119, OR56B2,
CIMIP2C, DPEP2NB, SPMIP8, INSYN1, CTXND1, DNAAF6, CHCT1, CATSPERZ, MPIG6B, KASH5, RTL9, FOXC1, DOK7, DMBX1, CXCL14, CATSPER3, FCER2, OLAH, GOLGA6L4, EDAR, NXPE4, KLHL33, CCIN, PCDHA5, RAB44,
AWAT1, APOBEC4, COG1, TSPAN1, OR52E5, OR51M1, LY6H, PRDM7, CCDC42, PNPLA1, SAA4, ATP2B3, PRR4, FAM186B, GLP2R, FAM153A, ANKRD62, NOX1, DCLK3, RTBDN, SLC7A9, MKRN3, HPD, HMGCS2, SLC6A17,
TDRD10, F2RL3, POU2AF1, SHISA8, BTNL2, THTPA, PLA2G4D, ERMN, TAF7L, SLC25A52, APOH, PCDHGB7, NPPA, FNDC9, MYF6, CH25H, HAMP, KLHL6, KCNN4, HOPX, MYH7B, CCNI2, RIBC1, PLA2G2C, KCNA5,
ESPNL, LAMB4, GBX1, FKBP1C, CCDC78, GOLGA8K, SIDT1, PSG8, LHX2, ANKS4B, TMEM40, RAB40AL, EGR3, TTC16, FSHR, KCNV1, ITGB3, NR5A1, NT5C1B, CTSS, DAW1, ESAM, C5orf15, ABRA, POU5F2,
TGM3, AHSG, TGM1, ADRA1B, TMPRSS13, THEM6, MAGEA12, DMRTC1, SYTL4, TMEM86B, MMP13, TCN1, TMEM52B, DBH, CD34, CD226, NRGN, ICAM5, NLRP3, KIF12, OR51I2, TMEM215, FITM1, FUT5, TECRL,
PDGFRA, MAEL, PLGLB1, FGF17, C9orf50, ABCA13, PRAM1, NUTM2A, AGR2, ZNF681, SHROOM1, DTNBP1, SLC25A14, SLC38A9, PRKAR1B, RIMS4, RCN2, RABIF, TOP2A, ETV6, ADGRE3, RIOK2, TMEM219, FIMP1, GALK1,
ZCCHC14, ARSJ, CAMK1G, NBPF8, POGLUT1, SPC24, NSMAF, HAPLN1, KCND1, ZNF140, SLC12A9, PGCKA1, ZNF471, SH3GL3, MORC2, TUSC3, MBNL2, KALRN, IDH3B, GREB1, MAP2, PRDM5, RGS6, GNAL, DDI2,
PERP, MTRFR, ST3GAL5, SETD9, COL16A1, APP-DT, FER1L6, SLC22A2, C10orf105, CREB1, ABCB5, COL8A1, STEAP2, WLS, CFAP95, SS18L1, LOXHD1, IRF1, CYP39A1, CHTOP, TPBG, JAK3, RNASET2, C2, FOSL2,
LINGO3, OXLD1, TRIM61, TCOF1, GTF2E2, MAK, NAIP, ADRA2C, PLEKHG2, LINS1, RETSAT

Decreased expression (146):
FAM133A CST6 MARCKS ALDH1L1 FITM2 TMEM144 KLHDC8A GNGT2 SULT1A2 CRIP2 GABRA2 PCDHB4 HCRTR1 TDRD6 SPMAP2L TMIGD2 B3GNT3 ARG1 CLIC5 IDUA LAMP5 FRMPD2 SLC9C2 GPR78 FGF8
CHTF8 FLI1 MROH6 GFAP CHRNB2 SNPH ZNF396 SLC16A6 NLRP2 GCOM1 LRRC26 SLCO4C1 CRYBA1 DEPP1 BAHCC1 PRDM6 GBA1 ACP7 KCNA3 MEIS1 CCDC175 FBXL22 KAT2B C2CD4C ZNF284
XRCC6 SKIL NAPA SLC25A11 TOGARAM2 WWTR1 HBQ1 CNGB3 CRHR2 LECT2 KIRREL2 RPL36AL NFX1 INO80C SAFB2 SBK2 TMEM191C LIMK1 SRD5A3 MOCS2 ZNF276 BORCS7 RAB43 TTC31 U2SURP
VPS29 GNAS MTR NYAP1 GSTP1 SIRT3 OTUD6B ANO10 TSHZ3 PPIH MBLAC2 MAP2K7 PRSS48 RPAIN ZDHHC3 ID4 UBE2C NOXO1 WASF1 HTR1A RIPK4 FAM241B LRRC37A2 FABP5 ZNF626
SLC27A2 OTUD7B DR1 NOC3L ZFP36L2 PHTF2 GUCY2C CAT RAC1 BAMBI RBBP5 CMSS1 PNRC2 NBR1 NRG4 RHBDL1 ELAVL3 ZNF419 TMEM154 SRRM2 ATP5PD SPCS1 FAM50B ARL3 RPL10
SUN1 METTL5 RTL6 C17orf75 STYXL1 MEF2B DYNLL1 EFCAB6 CPXM2 CDIP1 STK17A GRM5 TRANK1 EXT1 BICDL1 CYP20A1 AARS2 MOCS3 CYB5A PYGL PHYH
